Gene list: BRD-K91781484_-666_HT29_6.0_h_10.0_um
Species: Homo sapiens
Database: Harmonizome dataset LINCS L1000 CMAP Signatures of Differentially Expressed Genes for Small Molecules
Set type: small molecule perturbation
Association: gene-small molecule associations by differential expression of gene following small molecule perturbation
Measurement: gene expression by L1000 assay

Increased expression (31):
- 1060P11.3
- ABCB6 (ATP binding cassette subfamily B member 6 (LAN blood group))
- AKR1B10 (aldo-keto reductase family 1 member B10)
- AKR1C1 (aldo-keto reductase family 1 member C1)
- AKR1C2 (aldo-keto reductase family 1 member C2)
- AKR1C3 (aldo-keto reductase family 1 member C3)
- ALDH3A1 (aldehyde dehydrogenase 3 family member A1)
- ANXA5 (annexin A5)
- CEBPA (CCAAT enhancer binding protein alpha)
- FOSL1 (FOS like 1, AP-1 transcription factor subunit)
- G6PD (glucose-6-phosphate dehydrogenase)
- GCLC (glutamate-cysteine ligase catalytic subunit)
- GCLM (glutamate-cysteine ligase modifier subunit)
- GPX2 (glutathione peroxidase 2)
- HMOX1 (heme oxygenase 1)
- HTATIP2 (HIV-1 Tat interactive protein 2)
- ME1 (malic enzyme 1)
- NQO1 (NAD(P)H quinone dehydrogenase 1)
- PCOLCE2 (procollagen C-endopeptidase enhancer 2)
- PGD (phosphogluconate dehydrogenase)
- POR (cytochrome p450 oxidoreductase)
- RAP1GAP (RAP1 GTPase activating protein)
- RHOB (ras homolog family member B)
- SFN (stratifin)
- SLC7A11 (solute carrier family 7 member 11)
- SQSTM1 (sequestosome 1)
- TKT (transketolase)
- TRIM16 (tripartite motif containing 16)
- TXNRD1 (thioredoxin reductase 1)
- UCHL1 (ubiquitin C-terminal hydrolase L1)
- UGDH (UDP-glucose 6-dehydrogenase)

Decreased expression (16):
- MYBL1 (MYB proto-oncogene like 1)
- IL32 (interleukin 32)
- SELENOP (selenoprotein P)
- ALOX5AP (arachidonate 5-lipoxygenase activating protein)
- AMIGO2 (adhesion molecule with Ig like domain 2)
- SST (somatostatin)
- NRIP1 (nuclear receptor interacting protein 1)
- PLAAT4 (phospholipase A and acyltransferase 4)
- CCND2 (cyclin D2)
- RGS2 (regulator of G protein signaling 2)
- ANXA4 (annexin A4)
- CAMK2N1 (calcium/calmodulin dependent protein kinase II inhibitor 1)
- C7 (complement C7)
- VTCN1 (V-set domain containing T cell activation inhibitor 1)
- KIAA0753 (KIAA0753)
- SLC3A1 (solute carrier family 3 member 1)
